BRD-K37743233
Homo sapiens, Harmonizome dataset LINCS L1000 CMAP Chemical Perturbation Consensus Signatures

Set type: small molecule perturbation
Association: gene-small molecule associations by differential expression of gene following small molecule perturbation
Measurement: gene expression by L1000 assay

Increased expression (39):
- ZDHHC6 (zDHHC palmitoyltransferase 6)
- CCL15 (C-C motif chemokine ligand 15)
- TARBP1 (tRNA guanosine 2 -O-methyltransferase TARBP1)
- ICAM1 (intercellular adhesion molecule 1)
- NOX1 (NADPH oxidase 1)
- ICA1 (islet cell autoantigen 1)
- RAP1GDS1 (Rap1 GTPase-GDP dissociation stimulator 1)
- NR1I2 (nuclear receptor subfamily 1 group I member 2)
- ITGAE (integrin subunit alpha E)
- SLC2A5 (solute carrier family 2 member 5)
- PAN2 (poly(A) specific ribonuclease subunit PAN2)
- HLA-DMA (major histocompatibility complex, class II, DM alpha)
- TLR4 (toll like receptor 4)
- IPO8 (importin 8)
- NGLY1 (N-glycanase 1)
- SMAD3 (SMAD family member 3)
- CHEK1 (checkpoint kinase 1)
- DBH (dopamine beta-hydroxylase)
- ZNF202 (zinc finger protein 202)
- ACSL5 (acyl-CoA synthetase long chain family member 5)
- GPA33 (glycoprotein A33)
- VCAM1 (vascular cell adhesion molecule 1)
- METTL3 (methyltransferase 3, N6-adenosine-methyltransferase complex catalytic subunit)
- CEACAM7 (CEA cell adhesion molecule 7)
- NSUN6 (NOP2/Sun RNA methyltransferase 6)
- SIRT3 (sirtuin 3)
- ATP10B (ATPase phospholipid transporting 10B (putative))
- PRKCA (protein kinase C alpha)
- HSD17B3 (hydroxysteroid 17-beta dehydrogenase 3)
- EFHC1 (EF-hand domain containing 1)
- SNAP91 (synaptosome associated protein 91)
- MCM5 (minichromosome maintenance complex component 5)
- LGALS4 (galectin 4)
- NPDC1 (neural proliferation, differentiation and control 1)
- PFKP (phosphofructokinase, platelet)
- EPS8L3 (EPS8 signaling adaptor L3)
- RUBCNL (rubicon like autophagy enhancer)
- ZNF302 (zinc finger protein 302)
- RAB13 (RAB13, member RAS oncogene family)

Decreased expression (47):
NFKB2, P4HA2, PLPP1, ZBTB16, MAGEC1, DOLK, CDC25B, CRK, AQP3, GADD45B, PTGES, SERPINB7, RMND5B, CHRNB1, CYP1A1, ISG20L2, SPTLC1, GABRA3, MICU2, ASPN, OSR2, SYNGR3, CTSV, MMP11, ZMPSTE24,
FADS1, IRX4, ARL5A, TFAP2C, PRL, CDH13, IL5, PAK2, CPA4, NAA35, ARHGAP6, STOM, H1-2, NPTXR, HOXD10, CAVIN2, GRM1, ULK2, ECHDC3, GFRA3, ZNF556, IGHMBP2
